Screen: Increased or decreased cancer cell sensitivity to activated cytotoxic T lymphocytes in EMT6, cytotoxic T lymphocytes (CTLs)
Species: Mus musculus
Database: BioGRID ORCS
Description: Genes with a positive z-score confer resistance to cytotoxic T lymphocytes upon KO. Genes with a negative score confer sensitivity to cytotoxic T lymphocytes upon KO.
Cells: EMT6 (Mammary Gland Tumor Cell Line)
Setup: T cell exposure, 19 Days, cytotoxic T lymphocytes (CTLs)
Phenotype: cell proliferation
Library: mTKO (mouseTKO) (CRISPRn, knockout, Cas9)
Format: Pool, positive and negative selection
Genes scored: 18986
Analysis: DrugZ
Hit criterion: Score.2 (FDR) < 0.05
Study: Lawson KA (2020), PMID 32968282

Hits (624):
Atg7, Rela, Chuk, Atg12, Pced1b, Peli1, Atg3, Atg5, Atg10, Bcl2l1, Ppcdc, Birc2, Ikbkb, Atp13a1, Vps13a, Ppcs, Tpk1, Zc3hc1, Tab1, Usp18, Slc25a1, Tecr, Flvcr1, Ugdh, Ago2,
Glce, Atg101, Ppp1ca, Flad1, Ptpn2, Sap130, Jmjd6, Ext1, Atf7ip, Sin3a, Uxs1, Malt1, Ippk, Fem1c, S100pbp, Atg16l1, Cebpb, Rb1cc1, Vdac2, Zfp638, Wsb1, Ascc1, Gfpt1, Nmnat1, Marchf5,
Wdr91, Chd4, Tbk1, Nadk, Traf2, Zc3hav1, Pcbp2, Cmtr2, Ing2, Susd6, Ppp2r2a, Azi2, Rfk, Lcmt1, Ube3d, Wdr81, Socs1, Wipi2, Gabarapl2, Slc4a7, Ei24, Atg13, Mideas, Pigb, Bap1,
Map2k3, Ints10, Ikbkg, Klf5, Vps37a, Srm, Tbrg4, Pdcd6ip, Sos1, Azin1, Gnpnat1, Rbms1, Atg9a, Adar, Pigk, Pigc, B4galt7, Arid4b, Eri1, Crebbp, Samd1, Ggnbp2, Ints12, Pigw, Med26,
Yap1, Tmem127, Cep55, Ints3, Tnfaip3, Nampt, Atg14, Brat1, Pds5b, Pds5a, Nfrkb, Dnttip1, Emc3, Dcaf7, Hdac1, Dnaja2, Suds3, Ints5, Hs2st1, Nfkb1, Ybx1, Nfkbib, Strap, Med24, Spcs1,
Actr3, Ppp1r2, Irgm2, B3galt6, Scaf4, Ncstn, Rab5c, Rmdn3, Emc6, Chmp7, Ric8a, Rnf4, Dnajc9, Ppp1r15b, Extl3, Tmem208, Pigh, Ppat, Map3k20, Bpnt2, Epg5, Emc4, Xylt2, Ncor2, Piga,
Clta, Pkn2, Slc35b2, Sarnp, Emc2, Gpatch8, Edc4, Rab10, Prrc2c, H2-T23, Ppp1cc, Pcnp, Uba5, Mgat1, Ugp2, Kdm3b, Pdap1, Mapk14, Sec11a, Stoml2, Pigl, Dhx36, Pphln1, Ilf3, Xrn1,
Ankrd17, Otulin, Cdkn2aip, Rbm7, Cenpc1, Ahsa1, Pcbp1, Traf6, Gatad2a, Cflar, Ints2, Slc10a7, Rsf1, Bola3, Ints15, Vps4b, Pigu, Stip1, Ubr4, Srrd, Chic2, Golph3, Wrap53, Actr2, Cenpo,
Hspa4, Fgfr1, Hira, Gclc, Setdb1, Nsd2, Pigo, Trmt6, Ppp2r3c, Dicer1, Tab2, Got2, Gpaa1, Rab6a, Mbd3, Rbm25, Yme1l1, Gosr1, Preb, Fpgs, Tfpt, Ino80d, Ext2, Psmb8, Hnrnpl,
Mrps22, Rnf31, Irf1, Pigm, Tgfbr1, Arid4a, Egln1, Slc35b1, Tgfbr2, Setdb2, Hnrnpf, Pigx, Stau1, Atf4, Arl14ep, Fam20b, Tbl1x, Rgp1, Tomm7, Nprl3, Ints6, Arpc4, Chp1, Srgap2, Pigyl,
Pum1, Cluh, Pgm3, B3gat3, Cyfip1, Mob4, Phf12, Stx17, Brd2, Pcyt2, Ptger4, Tha1, Kif20a, Wwtr1, Elovl1, Mycbp2, Taf3, Spag7, Zfp219, Pias1, Trp53, Rmc1, Tmem41b, Nsmce2, Icmt,
Sharpin, Tial1, Commd10, Srsf10, Nfe2l1, Pigt, Slc44a3, Setd1a, Atg4b, Rhot1, Cdc16, Acd, Hnrnpab, Inip, Depdc5, Nudt1, Dcp1a, Tnip1, Creb1, Cebpg, Pfas, H13, Ccs, Med16, Xpo7,
Pigv, Mta2, Zfp106, Ist1, Ccnd1, Ccin, Wdr83os, Entrep1, Ghitm, Emc8, Cul4b, Nxt1, Strn, 2300002M23Rik, Nudt3, Kdm8, Kdm1a, Zcchc7, Bsg, Gtf3c1, Prdm4, Gpatch1, Rnf115, Qdpr, Msl2,
Eme2, Stag1, Cutal, Nup107, Dnah8, Matr3, Nhlrc4, Meiob, Fosl1, Nploc4, Arrdc3, Luc7l, Stk4, Tmem217, Cyb5r4, Nup214, Atp5f1e, Mpig6b, Zmiz1, Zfp952, Psma6, Oga, Dele1, Tcf19, Flywch1,
Chd1, Ctdnep1, Mlst8, Amotl2, Ggnbp1, Cd2ap, Gmnn, Igfals, Thoc5, Dcaf1, Rce1, Zfp622, BC004004, Prss30, Zfp414, Tmem243, Nol10, Pex39, Rfx2, Lrg1, Ndufs6, Zfp948, Kank3, Prr22, Smim29,
Cnep1r1, Trim28, Dll1, Mogs, Btg1, Dux, Lix1, Cbx1, Tmem181a, Hif1a, Mad2l1bp, Cfap20, Prr18, Slc26a8, Ahctf1, Ahdc1, Tiprl, Btnl6, Tiam2, Zfp36l2, Zdhhc14, Arfgef3, Pdia3, Swi5, Clasrp,
Rgl2, Ppp6r3, Tcp11, Spata2, Drg1, Prss22, Rhbdl1, Cul3, Usp24, Prss41, Pi16, Abhd16a, Aif1, Zfp160, Gcn1, Stk38, Mettl4, Abca17, Zranb2, Khsrp, Whr1, Carm1, Cuta, Cfap210, Zfp760,
Cdca3, Alkbh7, Cacna1h, Ttll2, Dxo, Smg8, Gnptg, Hcfc2, Gm43796, Gsk3b, E4f1, Seh1l, Or14j1, Tubg1, Pacsin3, Srpk1, Nrm, Zfp318, Cnot10, Pou5f1, Nup85, Traf1, Elof1, Gnb1l, Tada1,
Rgmb, Ergic3, Ndc1, Tdrd6, Spred1, Ppp1r18, Wdr27, Raver1, Det1, Tent4b, Pepd, Ticam1, Arid1b, Cab39, Otub1, Irf9, Eif4b, Nme3, Spry2, Tmem242, Msrb1, Srsf7, Zfp213, Ccnc, Prmt7,
Zscan10, Prrt1b, Ccdc17, Ppil3, Midn, Nup133, Fahd1, Hikeshi, Mmp25, Vps72, Tekt4, Nherf2, Hsd17b8, Spaca6, Rnf151, Zc3h15, Hdgfl2, Eif5a, Rragc, Bcl10, Bend3, Igf2r, Txnrd1, Csnk2b, Taf5l,
Tcp1, Mettl26, Mcrip2, Ado, Eif2ak4, Baiap3, Dpp9, Tbl3, Jmjd8, Smg7, Usp22, Vmn2r90, Rbm15, Dapk3, Prss33, Ubr5, H2-T3, Mapk8ip3, Hnrnpa2b1, Zeb2, Tra2a, Spsb3, Gpank1, Nup50, Txndc17,
Mphosph10, Fas, Zfp598, Cstf3, Lats2, Gnl1, Syngr3, Sox4, Ube2g2, Duxf3, Glp1r, Hs3st6, Atl2, Pknox1, Scaf8, Tradd, Paqr4, Psmb9, Kctd5, Syngap1, Metap1, Mcm3ap, Ubqln1, B3galt4, Smg9,
Eif3h, Sbp, Tada2b, Dhx35, Nup188, Capn15, Gpr31b, Phf8, Ehmt1, Flcn, Cldn6, Tgif1, Lztr1, Prss32, Gle1, Men1, Ddx19a, Pabir1, Calr, Ak6, Zcchc14, Lamtor2, Nfkb2, Ifnar2, Wdr83,
Rhot2, Hapstr1, Sytl3, Kremen2, Rpl3l, Wdr24, Nup153, Sbpl, Huwe1, Tnfrsf1a, Nmt1, Erp44, Cmip, Brpf1, Fadd, Oaz1, Stat2, Erap1, Ndufb10, Tnpo1, Supt20, Cap1, Ranbp1, Kat6a, Nf2,
Tnfrsf1b, Eif3l, Wnk1, Prrc2a, Ifnar1, Nf1, Dot1l, Cnot11, Nrbp1, Setd2, Tapbp, Eif3k, B2m, Actb, Atxn7l3, Sod2, Jak2, Ifngr2, Casp8, Tap2, Tap1, Ifngr1, Stat1, Jak1
